Set: Hesperidin_NCI-H2122
Species: Homo sapiens
Database: Harmonizome dataset Tahoe Therapeutics Tahoe 100M Perturbation Atlas
Description: Hesperidin perturbation in NCI-H2122 cell line (Tahoe Therapeutics)
Set type: drug perturbation
Association: gene-drug perturbation associations by differential expression of gene following drug perturbation
Measurement: gene expression by RNA-seq

Increased expression (100):
- PGK1 (phosphoglycerate kinase 1)
- FN1 (fibronectin 1)
- NPM1 (nucleophosmin 1)
- GAPDH (glyceraldehyde-3-phosphate dehydrogenase)
- SLTM (SAFB like transcription modulator)
- CTNND1 (catenin delta 1)
- DNAJC5 (DnaJ heat shock protein family (Hsp40) member C5)
- COG5 (component of oligomeric golgi complex 5)
- RPL26 (ribosomal protein L26)
- ZC3H15 (zinc finger CCCH-type containing 15)
- YWHAZ (tyrosine 3-monooxygenase/tryptophan 5-monooxygenase activation protein zeta)
- VIM (vimentin)
- EFNA5 (ephrin A5)
- UBE2D3 (ubiquitin conjugating enzyme E2 D3)
- PABPC1 (poly(A) binding protein cytoplasmic 1)
- MKLN1 (muskelin 1)
- RPS8 (ribosomal protein S8)
- RAD51B (RAD51 paralog B)
- SERPINE2 (serpin family E member 2)
- LMAN1 (lectin, mannose binding 1)
- ASPH (aspartate beta-hydroxylase)
- NALF1 (NALCN channel auxiliary factor 1)
- RASSF8 (Ras association domain family member 8)
- SND1 (staphylococcal nuclease and tudor domain containing 1)
- HSP90AB1 (heat shock protein 90 alpha family class B member 1)
- TTC3 (tetratricopeptide repeat domain 3)
- MATR3 (matrin 3)
- TOP1 (DNA topoisomerase I)
- FLNB (filamin B)
- PDLIM5 (PDZ and LIM domain 5)
- ACBD3 (acyl-CoA binding domain containing 3)
- USP34 (ubiquitin specific peptidase 34)
- NPAS2 (neuronal PAS domain protein 2)
- SBF2 (SET binding factor 2)
- DPYD (dihydropyrimidine dehydrogenase)
- RAD23B (RAD23 nucleotide excision repair protein B)
- FTL (ferritin light chain)
- PSD3 (pleckstrin and Sec7 domain containing 3)
- GOLGA4 (golgin A4)
- GMDS (GDP-mannose 4,6-dehydratase)
- GBE1 (1,4-alpha-glucan branching enzyme 1)
- HOOK2 (hook microtubule tethering protein 2)
- SP100 (SP100 nuclear body protein)
- TANC2 (tetratricopeptide repeat, ankyrin repeat and coiled-coil containing 2)
- EHBP1 (EH domain binding protein 1)
- GARS1 (glycyl-tRNA synthetase 1)
- BRAF (B-Raf proto-oncogene, serine/threonine kinase)
- PPFIBP1 (PPFIB scaffold protein 1)
- TRIO (trio Rho guanine nucleotide exchange factor)
- RBM25 (RNA binding motif protein 25)
- CSDE1 (cold shock domain containing E1)
- ITGB1 (integrin subunit beta 1)
- DENND1A (DENN domain containing 1A)
- KDM3A (lysine demethylase 3A)
- RPL11 (ribosomal protein L11)
- LRBA (LPS responsive beige-like anchor protein)
- HSPA5 (heat shock protein family A (Hsp70) member 5)
- PHF21A (PHD finger protein 21A)
- ITGA6 (integrin subunit alpha 6)
- NEDD4L (NEDD4 like E3 ubiquitin protein ligase)
- BRWD3 (bromodomain and WD repeat domain containing 3)
- MARCHF6 (membrane associated ring-CH-type finger 6)
- TIMP3 (TIMP metallopeptidase inhibitor 3)
- SPAG9 (sperm associated antigen 9)
- ADAM17 (ADAM metallopeptidase domain 17)
- PDE10A (phosphodiesterase 10A)
- ACTG1 (actin gamma 1)
- FAF1 (Fas associated factor 1)
- EIF4G2 (eukaryotic translation initiation factor 4 gamma 2)
- PTPN12 (protein tyrosine phosphatase non-receptor type 12)
- THSD4 (thrombospondin type 1 domain containing 4)
- MBNL1 (muscleblind like splicing regulator 1)
- HNRNPA2B1 (heterogeneous nuclear ribonucleoprotein A2/B1)
- ARHGAP5 (Rho GTPase activating protein 5)
- TMSB10 (thymosin beta 10)
- PTBP3 (polypyrimidine tract binding protein 3)
- PUM2 (pumilio RNA binding family member 2)
- TES (testin LIM domain protein)
- LUC7L3 (LUC7 like 3 pre-mRNA splicing factor)
- ZBTB20 (zinc finger and BTB domain containing 20)
- SMURF2 (SMAD specific E3 ubiquitin protein ligase 2)
- CALD1 (caldesmon 1)
- HIVEP3 (HIVEP zinc finger 3)
- PCBP2 (poly(rC) binding protein 2)
- ANKRD10 (ankyrin repeat domain 10)
- UACA (uveal autoantigen with coiled-coil domains and ankyrin repeats)
- BIRC6 (baculoviral IAP repeat containing 6)
- INHBA (inhibin subunit beta A)
- ZCCHC7 (zinc finger CCHC-type containing 7)
- YEATS2 (YEATS domain containing 2)
- MARCHF7 (membrane associated ring-CH-type finger 7)
- SCAF11 (SR-related CTD associated factor 11)
- IMMP2L (inner mitochondrial membrane peptidase subunit 2)
- PSME4 (proteasome activator subunit 4)
- PPP1R12A (protein phosphatase 1 regulatory subunit 12A)
- RBM39 (RNA binding motif protein 39)
- SEPTIN7 (septin 7)
- APLP2 (amyloid beta precursor like protein 2)
- QKI (QKI, KH domain containing RNA binding)
- MCTP1 (multiple C2 and transmembrane domain containing 1)

Decreased expression (100):
- BACE2 (beta-secretase 2)
- MUC16 (mucin 16, cell surface associated)
- GRB10 (growth factor receptor bound protein 10)
- NR3C1 (nuclear receptor subfamily 3 group C member 1)
- SEMA3C (semaphorin 3C)
- NDRG1 (N-myc downstream regulated 1)
- IGFBP3 (insulin like growth factor binding protein 3)
- MYO1E (myosin IE)
- ITGA2 (integrin subunit alpha 2)
- MGAT5 (alpha-1,6-mannosylglycoprotein 6-beta-N-acetylglucosaminyltransferase)
- KRT17 (keratin 17)
- LAMB3 (laminin subunit beta 3)
- IFIH1 (interferon induced with helicase C domain 1)
- SVIL (supervillin)
- MAP4K4 (mitogen-activated protein kinase kinase kinase kinase 4)
- F3 (coagulation factor III, tissue factor)
- MAST4 (microtubule associated serine/threonine kinase family member 4)
- IGF1R (insulin like growth factor 1 receptor)
- ERRFI1 (ERBB receptor feedback inhibitor 1)
- TJP1 (tight junction protein 1)
- SAMD4A (sterile alpha motif domain containing 4A)
- CEMIP (cell migration inducing hyaluronidase 1)
- MYO5B (myosin VB)
- JUP (junction plakoglobin)
- ZC3H11A (zinc finger CCCH-type containing 11A)
- IFIT2 (interferon induced protein with tetratricopeptide repeats 2)
- EZR (ezrin)
- RAB8B (RAB8B, member RAS oncogene family)
- DSPP (dentin sialophosphoprotein)
- OGA (O-GlcNAcase)
- SYNE2 (spectrin repeat containing nuclear envelope protein 2)
- SLC7A2 (solute carrier family 7 member 2)
- BRIP1 (BRCA1 interacting DNA helicase 1)
- UBC (ubiquitin C)
- ERBIN (erbb2 interacting protein)
- LIMCH1 (LIM and calponin homology domains 1)
- SQSTM1 (sequestosome 1)
- S100A10 (S100 calcium binding protein A10)
- ABHD17C (abhydrolase domain containing 17C, depalmitoylase)
- KYNU (kynureninase)
- ERO1A (endoplasmic reticulum oxidoreductase 1 alpha)
- KDM5B (lysine demethylase 5B)
- ASH1L (ASH1 like histone lysine methyltransferase)
- FNIP1 (folliculin interacting protein 1)
- STC1 (stanniocalcin 1)
- MXD1 (MAX dimerization protein 1)
- ZC3HAV1 (zinc finger CCCH-type containing, antiviral 1)
- PELI1 (pellino E3 ubiquitin protein ligase 1)
- ESYT2 (extended synaptotagmin 2)
- FHIP1A (FHF complex subunit HOOK interacting protein 1A)
- NPTN (neuroplastin)
- IGF2 (insulin like growth factor 2)
- MYCBP2 (MYC binding protein 2)
- CD55 (CD55 molecule (Cromer blood group))
- PITPNC1 (phosphatidylinositol transfer protein cytoplasmic 1)
- RICTOR (RPTOR independent companion of MTOR complex 2)
- LGALS3 (galectin 3)
- TNIP1 (TNFAIP3 interacting protein 1)
- ZNF292 (zinc finger protein 292)
- NIPBL (NIPBL cohesin loading factor)
- ERC2 (ELKS/RAB6-interacting/CAST family member 2)
- ZNF395 (zinc finger protein 395)
- AHNAK (AHNAK nucleoprotein)
- SERPINA1 (serpin family A member 1)
- CHD1 (chromodomain helicase DNA binding protein 1)
- ZFAND3 (zinc finger AN1-type containing 3)
- UBE2G1 (ubiquitin conjugating enzyme E2 G1)
- H3-3B (H3.3 histone B)
- ABCA1 (ATP binding cassette subfamily A member 1)
- ATOSA (atos homolog A)
- ATXN1 (ataxin 1)
- ELL2 (elongation factor for RNA polymerase II 2)
- ARID4B (AT-rich interaction domain 4B)
- FOXO3 (forkhead box O3)
- SMOC1 (SPARC related modular calcium binding 1)
- NAV2 (neuron navigator 2)
- FNDC3A (fibronectin type III domain containing 3A)
- LCORL (ligand dependent nuclear receptor corepressor like)
- PTPRM (protein tyrosine phosphatase receptor type M)
- BZW1 (basic leucine zipper and W2 domains 1)
- MED13 (mediator complex subunit 13)
- OSMR (oncostatin M receptor)
- RBM47 (RNA binding motif protein 47)
- BMAL2 (basic helix-loop-helix ARNT like 2)
- HSP90AA1 (heat shock protein 90 alpha family class A member 1)
- ANKRD12 (ankyrin repeat domain 12)
- ARL6IP1 (ARL6 interacting reticulophagy regulator 1)
- AGAP1 (ArfGAP with GTPase domain, ankyrin repeat and PH domain 1)
- PERP (p53 apoptosis effector related to PMP22)
- SETD2 (SET domain containing 2, histone lysine methyltransferase)
- ARHGAP26 (Rho GTPase activating protein 26)
- LMO7 (LIM domain 7)
- SMURF1 (SMAD specific E3 ubiquitin protein ligase 1)
- ELF2 (E74 like ETS transcription factor 2)
- HNRNPU (heterogeneous nuclear ribonucleoprotein U)
- SSBP2 (single stranded DNA binding protein 2)
- FMNL2 (formin like 2)
- RASA2 (RAS p21 protein activator 2)
- LDHA (lactate dehydrogenase A)
- DSCAM (DS cell adhesion molecule)
